Gene list: Binimetinib_NCI-H23
Species: Homo sapiens
Database: Harmonizome dataset Tahoe Therapeutics Tahoe 100M Perturbation Atlas
Description: Binimetinib perturbation in NCI-H23 cell line (Tahoe Therapeutics)
Set type: drug perturbation
Association: gene-drug perturbation associations by differential expression of gene following drug perturbation
Measurement: gene expression by RNA-seq

Increased expression (100):
TXNRD1, HSP90AB1, PDE4D, GRAMD1B, SYNE2, SLC2A3, PDE10A, ENO1, PABPC1, YBX3, EEF2, STAT1, EIF2AK2, ADAR, PCBP2, RAD51B, TPM3, IGF1R, NR4A3, EIF4B, CSDE1, CCNL1, PARP14, NPM1, LATS2,
WWOX, ATP1B3, NR4A2, HNRNPA1, TOP2A, KTN1, STAT3, ERRFI1, RPL3, PLS3, PCLO, YAP1, MYH9, HIVEP2, MYL6, OGA, IFI6, DENND5B, ANKRD36, RNF213, BASP1, DNAJC5, HERC4, ATRX, SNAP25,
VMP1, SNRNP200, P4HA1, TLN1, WNK1, UBR4, XPO1, PTMA, MBNL2, RNF145, SET, KMT2A, DSPP, FOS, REL, MACROD2, MED13L, BNIP3, PNPT1, COPA, MAP3K14, CEP250, YWHAZ, VCL, ATP11A,
PTEN, PRELID2, PDE4B, BMP5, PALS1, ADGRG6, GABARAPL1, NCOA1, EEF1A1, ZBTB10, FOXP1, SEMA3C, GOLGB1, UBE2H, DYNC1H1, NRDC, NCAPG2, POTEF, MDM2, CRIM1, PGK1, EIF4A1, RPS3, TCIM, COL5A2

Decreased expression (100):
- AKAP12 (A-kinase anchoring protein 12)
- HSPA5 (heat shock protein family A (Hsp70) member 5)
- GAPDH (glyceraldehyde-3-phosphate dehydrogenase)
- TFPI2 (tissue factor pathway inhibitor 2)
- KCNMA1 (potassium calcium-activated channel subfamily M alpha 1)
- HMGA2 (high mobility group AT-hook 2)
- THSD4 (thrombospondin type 1 domain containing 4)
- SRGAP1 (SLIT-ROBO Rho GTPase activating protein 1)
- SLC4A7 (solute carrier family 4 member 7)
- EGR1 (early growth response 1)
- ZCCHC7 (zinc finger CCHC-type containing 7)
- AFF3 (ALF transcription elongation factor 3)
- NTSR1 (neurotensin receptor 1)
- TMSB10 (thymosin beta 10)
- RPL35A (ribosomal protein L35a)
- KCNQ5 (potassium voltage-gated channel subfamily Q member 5)
- VIM (vimentin)
- SHANK2 (SH3 and multiple ankyrin repeat domains 2)
- CMSS1 (cms1 ribosomal small subunit homolog)
- NABP1 (nucleic acid binding protein 1)
- FMNL2 (formin like 2)
- SMURF2 (SMAD specific E3 ubiquitin protein ligase 2)
- RAB7A (RAB7A, member RAS oncogene family)
- EGFR (epidermal growth factor receptor)
- CDK17 (cyclin dependent kinase 17)
- GNB1 (G protein subunit beta 1)
- RPS24 (ribosomal protein S24)
- MACF1 (microtubule actin crosslinking factor 1)
- ARPC2 (actin related protein 2/3 complex subunit 2)
- CAP1 (cyclase associated actin cytoskeleton regulatory protein 1)
- INTS6 (integrator complex subunit 6)
- WNT2B (Wnt family member 2B)
- MTHFD1L (methylenetetrahydrofolate dehydrogenase (NADP+ dependent) 1 like)
- NUFIP2 (nuclear FMR1 interacting protein 2)
- PHLDA1 (pleckstrin homology like domain family A member 1)
- AP3B1 (adaptor related protein complex 3 subunit beta 1)
- HMGA1 (high mobility group AT-hook 1)
- EXT1 (exostosin glycosyltransferase 1)
- RPLP0 (ribosomal protein lateral stalk subunit P0)
- RPS15 (ribosomal protein S15)
- RYR3 (ryanodine receptor 3)
- MYL12B (myosin light chain 12B)
- VDAC1 (voltage dependent anion channel 1)
- ASAP1 (ArfGAP with SH3 domain, ankyrin repeat and PH domain 1)
- SNX14 (sorting nexin 14)
- ZFAND3 (zinc finger AN1-type containing 3)
- RPL38 (ribosomal protein L38)
- MARCHF4 (membrane associated ring-CH-type finger 4)
- IGF2 (insulin like growth factor 2)
- AP2B1 (adaptor related protein complex 2 subunit beta 1)
- RPS21 (ribosomal protein S21)
- TUBA1C (tubulin alpha 1c)
- KPNA4 (karyopherin subunit alpha 4)
- TAOK1 (TAO kinase 1)
- SHB (SH2 domain containing adaptor protein B)
- EIF1 (eukaryotic translation initiation factor 1)
- CD44 (CD44 molecule (IN blood group))
- TRIO (trio Rho guanine nucleotide exchange factor)
- RPL32 (ribosomal protein L32)
- ACTN1 (actinin alpha 1)
- MCTP1 (multiple C2 and transmembrane domain containing 1)
- PITPNC1 (phosphatidylinositol transfer protein cytoplasmic 1)
- S100A11 (S100 calcium binding protein A11)
- SRP72 (signal recognition particle 72)
- LARP4B (La ribonucleoprotein 4B)
- FSCN1 (fascin actin-bundling protein 1)
- ARF1 (ARF GTPase 1)
- RPS16 (ribosomal protein S16)
- TOP1 (DNA topoisomerase I)
- HSP90B1 (heat shock protein 90 beta family member 1)
- SRPK1 (SRSF protein kinase 1)
- MYL12A (myosin light chain 12A)
- GLO1 (glyoxalase I)
- RPS29 (ribosomal protein S29)
- E2F3 (E2F transcription factor 3)
- KRR1 (KRR1 small subunit processome component)
- STK4 (serine/threonine kinase 4)
- FTL (ferritin light chain)
- KDM4B (lysine demethylase 4B)
- PXDN (peroxidasin)
- SUPT3H (SPT3 homolog, SAGA and STAGA complex component)
- ZNF800 (zinc finger protein 800)
- MYO9B (myosin IXB)
- MAP3K20 (mitogen-activated protein kinase kinase kinase 20)
- RPS25 (ribosomal protein S25)
- MDGA2 (MAM domain containing glycosylphosphatidylinositol anchor 2)
- DCBLD2 (discoidin, CUB and LCCL domain containing 2)
- DNAJA1 (DnaJ heat shock protein family (Hsp40) member A1)
- KRT18 (keratin 18)
- ATG7 (autophagy related 7)
- STC1 (stanniocalcin 1)
- TPT1 (tumor protein, translationally-controlled 1)
- UGGT2 (UDP-glucose glycoprotein glucosyltransferase 2)
- CBL (Cbl proto-oncogene)
- MYSM1 (Myb like, SWIRM and MPN domains 1)
- NT5E (5'-nucleotidase ecto)
- CDCP1 (CUB domain containing protein 1)
- RAN (RAN, member RAS oncogene family)
- BICD1 (BICD cargo adaptor 1)
- PHLDB2 (pleckstrin homology like domain family B member 2)
